Organism: Homo sapiens
Source: KEA3, L1000FWD kinase drug targets library
Content: genes that change under drugs that target the kinase (L1000)

Genes (429):
RGS16 FOXM1 HMGB3 KIF2C MELK CXCL14 TSC22D1 NEO1 TACC3 MKI67 FABP5 PI3 EIF4A1 SKA1 ZBTB18 CIAPIN1 GMNN RNF128 CKS2 TROAP JAG1 FAM13A DNAJC9 IGHD SLC35A5
PRIM2 IFI16 NAP1L1 APOBEC3B PBK CETN2 TICAM1 CENPN RAB11FIP1 ARHGEF3 NEMP1 ASF1B CHST15 EGFR KRT15 RGS1 LRRC59 BAG3 ERP29 SEPTIN2 IGHM YKT6 TGFB1 GTPBP4 FUS
FEN1 ARHGDIB ESF1 ZNF12 BGN STAT3 RAD54L CDCA4 RPIA GUSBP11 PARP2 ICAM1 POLR2L EIF5A MUC5B PLK4 MIR22HG GLS2 GTSE1 BUB3 FASTKD5 DDX17 ATXN1 CDC7 SST
CITED2 RACGAP1 ACKR3 NETO2 TACSTD2 DYRK2 COL4A1 ECT2 TTC3 COLEC12 MICAL2 GTPBP8 FABP4 CDC25A KRT5 C9 COL11A1 CTTN CDK1 ICE1 CYP4B1 MET RHOBTB3 CBX6 DEPDC1
F13A1 RAD51 FHL1 PECAM1 VEGFA IGKV1-5 S100A12 IGKC NEFH EPM2AIP1 KIF18A TMT1A SYNE2 AMPD2 CACNA2D2 GPNMB PAF1 RBMX RRM1 DLGAP5 SH3BP5 GLRX EZH2 PRR7 ODC1
CDC6 SMAD3 NSMCE4A STMN1 CLCN3 PCLAF SAMM50 ANP32E DMAC2L NCAPG2 SLC37A4 HPGD NASP ACTN1 SERTAD2 AARS1 POSTN PLK1 GTF2B PIK3R4 MCM2 DDB2 BNIP3L HBB KIF15
AMIGO2 CHEK1 IGFBP7 TRIM2 HMGCS2 PTTG1 IL32 CAPG NPAS2 TPD52L1 ZBTB38 TUBB SMC4 KIF14 SLC4A4 CCNF NACC2 TUBB2A POLA2 HSD17B11 SCG5 MIEF1 SRSF3 LMNB1 IGKV4-1
TMPO MTCL1 NUSAP1 FBN2 CDCA8 RSL1D1 LIG1 TRMT5 SPDL1 CENPE POLA1 ADGRG2 DDX39A ANP32B REG3A SLC34A2 GLUL GALNT1 WFDC2 PERP PSPH CBX5 CENPM H2AX CENPU
NUCKS1 DONSON LST1 VLDLR PIMREG MPDU1 HAUS4 FANCI IGL DHCR24 RAD51AP1 TPBG ANKRD10 KIF11 CDCA3 ABHD4 CCND2 TYMS PRPS2 HOXC10 PDXK SMC1A IGLL3P KIF23 ZWINT
SOX9 NNMT TRIM22 TFAP2C CDC25C CARHSP1 CDKN3 UBE2S SELL VRK1 CDC25B HMGB1 CCNG1 H2AZ1 FAM111A SERINC3 INTS3 SPAG5 MAOB DNMT3B ASPM DDIT4 E2F8 NIBAN1 H2AC6
CDC45 YWHAE SPON1 AURKA JADE2 HSPA2 FGR TUBB4B BTG1 CDKN1B CRISP3 ABAT KPNA2 ADO KIF20B RAE1 CEP55 ESPL1 CCDC92 PALLD BMP7 RNF167 SEPTIN10 DUSP5 FKBP1B
RRM2 RNMT MLF1 RAPGEF5 AQP1 SPC25 TGM2 CKS1B NUDT15 WDR3 UAP1 SIRPA RAMP1 EMC3 PIGB GADD45B DUT TPX2 PRKACB DHFR GINS2 CDC20 KIF22 ATP6V0E2 TOP2A
ARPP19 FLNA IGLV2-23 MUC1 IGFBP1 RCHY1 SWAP70 NCAPH KRT6A SNN MCM5 HOXC6 PEG10 PIH1D1 ACAT2 BLCAP PRIM1 CCNB2 ZNF423 MINDY1 BIRC5 RPS27L AURKB CIT CDKN2C
SLC25A44 SLC33A1 ATAD2 BUB1 PLAAT4 HMGB2 BRCA1 DTL KIF4A PRKAR2B SLCO2A1 TLCD3A RNASEH2A RXYLT1 UBR7 COBL RIOK3 FOXO3 HSPA6 RB1 IGF1R GSPT2 NDC80 DUOX2 KIF18B
CENPI PRC1 PTPRO NSD2 CLCA4 LGALS2 EMP2 STIL AP3D1 PRDM2 SMC2 GNA13 IGLJ3 SGCE PDZK1IP1 SLC16A1 C4BPA CYB5R1 CALD1 HMMR GREM1 UBE2C STAR KHDC4 MCM3
CBS AKAP7 NCAPG ZWILCH CCNA2 CENPF DLK1 PRSS3 KIF20A MAD2L1 SPATS2L CEACAM6 PCNA KIFC1 IFITM1 TMSB15A AQP3 DCPS PPIF CD52 REG1A USP1 CD200 C2CD5 MCM4
CENPA EIF3J H4C8 TTK NEIL3 UTP3 H4C3 PER2 POLQ MCM7 SHCBP1 OLFM4 OSBPL8 HJURP NEK2 CXCL5 IFT57 MME COMMD4 UCP2 BEX4 TECR UBE2J1 CP SIDT2
NR2F2 MYBL2 COPA NCAPD3

Set: CDK1.CDK2.CDK4.CDK5.CDK7.CDK9 LJP001 BT20 24H:BRD-K64800655-001-03-3:10
